CPC019 A375 6H-BRD-K36022244-10.0
Homo sapiens, Enrichr library LINCS L1000 Chem Pert

Set type: genes differentially expressed after treatment with a drug or compound
Resource: https://clue.io/

Up-regulated or higher (33):
- AAGAB (alpha and gamma adaptin binding protein)
- ABHD6 (abhydrolase domain containing 6, acylglycerol lipase)
- ALG12 (ALG12 alpha-1,6-mannosyltransferase)
- ALMS1 (ALMS1 centrosome and basal body associated protein)
- AOX1 (aldehyde oxidase 1)
- ATN1 (atrophin 1)
- ATP6V0A2 (ATPase H+ transporting V0 subunit a2)
- CDC14B (cell division cycle 14B)
- CEP76 (centrosomal protein 76)
- CPD (carboxypeptidase D)
- CYP2E1 (cytochrome P450 family 2 subfamily E member 1)
- DUSP6 (dual specificity phosphatase 6)
- ENPP1 (ectonucleotide pyrophosphatase/phosphodiesterase 1)
- GGCX (gamma-glutamyl carboxylase)
- HSPH1 (heat shock protein family H (Hsp110) member 1)
- INTS9 (integrator complex subunit 9)
- KBTBD11 (kelch repeat and BTB domain containing 11)
- MARS1 (methionyl-tRNA synthetase 1)
- MELK (maternal embryonic leucine zipper kinase)
- NALF2 (NALCN channel auxiliary factor 2)
- NCR1 (natural cytotoxicity triggering receptor 1)
- NPRL3 (NPR3 like, GATOR1 complex subunit)
- PATJ (PATJ crumbs cell polarity complex component)
- PGAM1 (phosphoglycerate mutase 1)
- PTK2B (protein tyrosine kinase 2 beta)
- PYGL (glycogen phosphorylase L)
- RPS6KB1 (ribosomal protein S6 kinase B1)
- SOS2 (SOS Ras/Rho guanine nucleotide exchange factor 2)
- SULT1E1 (sulfotransferase family 1E member 1)
- TBC1D1 (TBC1 domain family member 1)
- WASHC3 (WASH complex subunit 3)
- YME1L1 (YME1 like 1 ATPase)
- ZWINT (ZW10 interacting kinetochore protein)

Down-regulated or lower (16):
MVB12B, RASGRF1, TP53BP1, ACSBG1, BRD4, IDE, CACYBP, H3C11, TMCO1, BRAP, KIF2C, DPY19L2P2, IFRD1, AKAP1, ADCK2, CXCR6
